KIT knockdown 96h A375
Homo sapiens, Enrichr library L1000 Kinase and GPCR Perturbations

Set type: genes differentially expressed after knockdown, knockout, mutation or overexpression of the named gene
Resource: https://clue.io/

Up-regulated or higher (300):
ABCF2, ACKR2, ADAM22, ADAM23, ADAMTS8, ADGRB2, AGFG2, AGTR2, ANKMY1, ANKRD26, ANKRD53, AP3B1, AP4S1, ARHGEF15, ASIC2, ASMT, ATP2B2, ATP2B3, ATP5MC2, ATP6V0A2, AURKA, BNC1, BRSK2, BTRC, BUD31,
C1QBP, CAB39L, CADM4, CBFA2T2, CCDC134, CCDC25, CCT3, CDK5R1, CDKL5, CEP135, CEP290, CEP43, CFAP74, CHD1L, CHRNA10, CHRNA6, CHRNB4, CLDN16, CLPS, CNGB3, CNKSR2, COA7, CORO7, CR1, CRYGD,
CSN1S1, CSN2, CSRNP3, DBF4B, DCLK2, DDX28, DDX3X, DDX54, DHX57, DIAPH3, DKFZP434C153, DLX6, DMAC2, DOCK9, DZANK1, ECEL1, EGLN2, EIF2B3, ELAC2, EPS15L1, ERI3, ETV3, EVI5, FAM90A1, FBXO22,
FBXO41, FETUB, FGD1, FGF22, FGF23, FN3K, FOXE3, GABPB1, GAD2, GARNL3, GATA3, GDNF, GNAT1, GNL3LP1, GOLGA6A, GON4L, GPATCH4, GPR161, GPX5, GRIK4, GRIP1, H1-6, H2AC15, HAX1, HCRT,
HCRTR1, HDAC7, HEATR6, HERC4, HES2, HLA-DOA, HOXD3, HRH2, HSPA12A, HTR1A, HUNK, HUWE1, IFNA16, IFT56, IL12A, IL18BP, INPP1, INTS7, KDM4D, KDM6A, KDM8, KIAA0753, KIR2DS4, KLHL29, KLHL35,
KPNB1, KRT19P2, KRTAP4-7, KSR1, L3MBTL1, LAMA1, LARGE1, LCT, LILRA5, LINC01558, LINC03124, LIPA, LOC100130354, LOC100130741, LOC100134713, LOC100507164, LOC79999, LPA, LPAL2, LRIT1, LTBP4, LY6G6E, MAMLD1, MAP1A, MAP7D3,
MAPK8, MBL1P, MED31, MGAT3, MIR600HG, MKRN3, MRE11, MRPS12, MTOR, MYBBP1A, MYCT1, MYEF2, MYL9, MYO3A, MYO9B, NECAB2, NEURL1, NF2, NFATC3, NIPAL3, NMT1, NOLC1, NOVA2, NPC1, NPY2R,
NR5A1, NUDT7, OCLM, OGFOD2, OR1F1, OR1F2P, OR2H2, OR2J3, OR7A17, OSBPL7, OTOF, P2RX3, PARG, PARP1, PCNX2, PDCD1LG2, PDE12, PFDN1, PHF24, PHLDB1, PIGL, PLA2G2F, PLAAT2, PMCHL1, PNLIPRP1,
POLR3C, POU3F1, POU3F3, PPP5C, PRDM9, PRKAG2, PRLR, PRR15L, PSG7, PSORS1C1, PTPRB, PVR, PYGO1, RAD50, RAD52, RBFA, RBM12B-AS1, RBMS2, RFX3, RGS14, RGS6, RGS7, RHEB, RHO, RHOBTB2,
RIMS2, RPA4, RPAP2, RPL27, RPS14, RPS2, RXFP3, RYR2, S100A5, SARDH, SCN11A, SCN8A, SCNN1G, SDHB, SEC14L5, SEMA3D, SETDB1, SFRP5, SGCA, SIK2, SLC12A4, SLC13A4, SLC22A13, SLC24A1, SLC25A14,
SLC4A5, SLC5A4, SMG5, SPATA31C2, SPATA6L, SPIDR, SPTLC2, SREK1IP1, SSTR2, ST3GAL6, STRADA, SYT12, TAF6L, TAS2R10, TAS2R16, TBC1D2B, TBX1, TELO2, TEX11, TEX41, TFCP2, THPO, TMEM209, TMSB10, TNFSF18,
TP53BP1, TPT1P8, TRHR, TRIM17, TRMO, TRPM8, TSC22D2, TUBGCP2, UBXN1, ULBP1, UPK2, UROS, USP46, VPS45, WDR77, WRN, WSCD2, ZKSCAN5, ZNF154, ZNF276, ZNF335, ZNF550, ZNF710, ZNF835, ZNF839

Down-regulated or lower (300):
RUSF1, PCDHGB6, CCHCR1, SH3GL1, LDHB, CRYGB, ADAM29, KLHL11, OPN1SW, DOCK5, SAGE1, RPS15, IRGC, TSPAN4, ARHGAP1, GPR135, FER1L4, TM9SF1, SLC9A3, CER1, PCDHA6, ST3GAL2, CCDC70, KRT83, TCP10L3,
RPS4X, FAM120A, P2RY10, ARF3, OR7E24, GPR31, GPR137, RPS12, LFNG, HGH1, PRKAR2A, JPT2, AKIRIN2-AS1, OSBP, CDH7, NRAS, LHX1, SRPX2, POLDIP3, BCO1, RAE1, GSTA1, CHPF, PPP1R2, PPIA,
ZDHHC3, RING1, DAP, JMJD6, CPAP, PYHIN1, MIA2, LPCAT4, SOX14, MIF, CNTN1, DHX58, SNTB2, POM121L9P, FAM162A, PPIEL, NRL, RPS20, CBL, CTAGE11P, SNED1, F2RL3, ICMT, GIPR, GCKR,
MLX, PER2, POLR3F, TSPAN2, LYPLA2P1, TTPA, GJA9, PIWIL2, MIER2, ZNF174, KLHL22, NR2F6, BTBD18, PLSCR2, LOC441601, TAS2R13, PYCR3, CRHR1, C14orf93, MRPS22, ASIC4, DNASE1, HDGF, MAGEC3, ONECUT1,
PDK3, BAG6, MSRB2, AKT2, ZMYM5, COL11A2, RPL34, NEUROD2, RNF122, PISD, RPL24, PFKFB4, IFNA7, A4GNT, HNF1A, EEF1A1, COL19A1, MTMR10, NCR1, GTPBP1, CABP5, TTC38, SRCAP, XYLB, NKIRAS2,
ING2, RNF121, ADAM5, PAPOLG, GOLGA1, BCORL1, RPL7A, PHF2, SCAND2P, KCNJ6, CDC5L, MAP3K13, DIS3, RXRB, CHRNA4, PADI4, AIPL1, SNRNP200, NEU3, NAA11, GLI2, ZNF764, GH2, HMGN5, MTHFR,
C6orf47, CRKL, SHH, GLE1, FBXW10B, LOC100129648, CPLANE2, TM9SF3, RPS13, DHX34, COL6A1, CRHR2, SIGLEC5, ATP8B3, DGKQ, GPR12, COPB2, CYLC1, IGH, OR5I1, IHH, DTWD1, PRSS53, GTPBP10, CRYBA1,
LRRC47, VAC14, UPK3A, SIN3B, MC1R, BSCL2, ZNF221, CADPS, IST1, USP27X, RREB1, SOS2, DAPK2, METTL22, PRY, SMAD5-AS1, NDST2, GIT2, RPL3, SHOX, RARS2, ADGRG3, CD28, A1CF, SPMAP2,
VIPR2, CFDP1, APOL5, MAST1, RPS2P45, GABPA, GSTM4, TBX4, C2orf68, MYCBP2, RGR, GRTP1, INSL6, PPIL2, TFEB, POU6F1, CLSPN, GDAP1, LRRC23, PRMT2, VENTXP1, DPY19L1P1, YY1, GABRQ, OR3A2,
ZNF695, FAF2, RNF17, PDC, PLOD3, PPARA, VIPAS39, KRT36, POU3F4, TSBP1, MTMR7, AKAP4, BMP15, RPS3, LGALS13, LOC100507619, NT5M, DLG2, DFFB, SCAF8, TRIM52, RPL32, CYLC2, GNA11, PNMA3,
NXPH3, FSHR, KCNA1, PDCD2, ZNF205-AS1, OTULINL, IL21, PRR14, KLHL3, PSMB2, POLR2H, PSMB1, FGF7, MCM3AP, SLC6A2, ZNF671, PAX7, GRIN2C, SLC2A4, HSF4, IGHG1, MPL, USP29, ZNF821, RPL30,
OCM2, ASB4, KCNJ10, TPT1, RPL18, BAG5, MLLT1, HNF4G, RPL21, SLC35F6, HDAC6, AMELY, TSSK1B, GNPDA1, C5AR2, ELF1, TMCO1, RPS27, SPPL2B, PURA, TRPA1, ABCD1, CFL1, TRPM3, MTSS2
